valproic acid
Homo sapiens, DSigDB

Evidence: expression signature from Connectivity Map microarrays

Down in HL60 cells (195):
ADCY7, ADI1, ADNP, AKAP1, ANAPC13, APOBR, ARHGAP45, ARID1A, ATF1, BAG2, BAZ1A, BCLAF1, BMI1, CACNA2D3, CAPN15, CARD9, CCL2, CCR2, CD14, CEBPD, CEBPE, CFLAR, CLEC5A, COMMD3-BMI1, COPA,
COQ7, CREBBP, CTBP1, CTBP2, CTCF, CTPS1, CUL1, CXCL8, CYP1B1, CYP20A1, DDX17, DDX3X, DKC1, DMXL2, ECPAS, EIF4A1, EIF4E2, EIF5, ELF1, EMG1, ENOSF1, ERLIN1, EVI2B, FAM216A, FCGR1A,
FCGR1BP, FCGR1CP, FES, FGL2, FGR, FLI1, FMC1-LUC7L2, FRY, FUT4, FUT7, FXN, GART, GFI1, GMIP, GPR183, GRAMD1B, GRAMD4, GRK2, GTF2I, HGF, HNRNPH3, HNRNPU, HSPA4, IL6R, IRAG2,
IRAK3, ITGA4, KAT6B, KBTBD11, KCTD12, KPNB1, LAIR1, LANCL2, LAT2, LCP2, LILRA2, LMNB1, LMO2, LPL, LRP8, LUC7L2, LYST, MAP3K5, MAT2A, MBP, MCL1, MCM4, MCM9, MDFIC, MEIS2,
MEPCE, MFNG, MIR664B, MNDA, MS4A6A, MYB, MYC, NBN, NCF4, NETO2, NFE2, NFYC, NMI, NR2F2, NSMAF, NUDT15, NUP62, P2RY2, PATZ1, PEF1, PIK3CD, PKNOX1, PLA2G7, PMF1, PPIF,
PPRC1, PRNP, PSAT1, PTPN6, PTPN7, PUS7, RASSF2, RBM12, RBM39, RGS19, RNFT1, RPL10, RREB1, RRM2, SCAF8, SELPLG, SENP6, SEPHS1, SERPINB1, SERPINB2, SIRPA, SLC19A1, SLC29A2, SLC43A3, SNORA48,
SNORA56, SNORA67, SNORA70, SNORD10, SPI1, SREK1, SRRM2, SRSF6, SRSF7, STAG2, SYK, SYNCRIP, TARP, TASL, TBC1D3P1-DHX40P1, TENT5A, TFEC, TGIF1, THOC6, TIMCC, TLK1, TMED1, TMEM185B, TMPO, TOR1AIP1,
TRGC2, TRIM8, TRIP6, TRMT2B, U2AF2, UBTF, UTP20, WIPF1, WT1, XPOT, YWHAH, ZC3H4, ZEB2, ZFP36L2, ZFP64, ZMIZ1, ZMYND11, ZMYND8, ZNF573, ZZZ3

Up in HL60 cells (289):
TRAK2, CCSER2, MICB, KRCC1, TNFAIP6, ASF1B, CSRNP2, KIF3B, ST3GAL5, GOLGB1, MT1X, STXBP1, CASP7, STK3, DYNLT1, CYLD, FSCN1, ST6GALNAC4, PRKCI, SYNJ1, CPOX, AGFG1, CYTH1, DHX40, SUN1,
CETN2, GFPT1, GNS, PDE6D, GLRX, DNAJB6, EFNA4, CALM2, RECK, RGL1, ERG28, LYSET, PLA2G12A, DOP1A, YIPF5, PIK3R4, IFT57, CCDC28A, ADD3, NPAT, BNIP3L, VMP1, BLTP1, CHMP5, TOX4,
PPFIA1, CALM3, ATP6V1C1, ACSL3, PTCH1, SMIM8, CREB3, TSEN34, MMUT, DIXDC1, SPTAN1, CRY1, LONP2, SLC9A6, LCMT1, PMAIP1, PLA2G15, GOLGA2, CLCN3, LOC100996792, ORC4, BBX, MTSS1, QPCT, SLC2A14,
IER5, NRGN, ID2, MARCKS, SAXO6, FEZ1, GRK5, DHRS1, ECI2, AAGAB, FZD5, TXNIP, IFI16, PIK3C2A, MARK4, WDR19, POU4F1, BRD3OS, NME7, CCNG2, CDC40, ATMIN, PEX1, CYB5R1, PFKM,
SLC2A3, SNAP29, LTA4H, CBLB, CDR2, WDR7, ZSWIM8, MAPRE2, TOB1, F11R, CTR9, WIPI1, HSPA1B, MEX3D, ACAD8, SCAPER, CHUK, EMC3, ATP6V1A, ENO2, HSDL2, IFT20, HERC5, POLB, SERPINI1,
DPH3P1, CPNE3, PEX3, TSC22D1, LOC100507577, GK, CCNA1, TPST2, MIR21, LRRC40, RPS6KA2, WDR47, FYN, EPAS1, EMC2, SEL1L, NEK4, DYNLT3, DOCK4, ACTR6, RC3H2, MYBL1, HERC1, PITPNA, CDK19,
AMZ2, WDR44, RAP2A, NUP43, HEXIM1, APAF1, MAP3K7, MPZL1, RABGAP1, NPC1, FUCA1, STX12, TIGAR, TCFL5, LTN1, RCBTB1, ARMCX3, FBXL14, HSPA1A, RGS2, CD59, TUFT1, NFIL3, SATB1, TMEM45A,
PTGS2, CREBL2, MOSPD1, ZFAND6, ARFIP1, GNA11, PRKD2, MAP2K3, CEP55, CAMLG, MAP2K1, SAT1, CPM, RAB28, ATP6V1H, WASF1, DCPH1, SRPK2, INSIG2, KIDINS220, CEP76, RPAP3, HEBP1, TUBB2A, TIPARP,
FBXL18, SECISBP2L, PLEKHM1, SAC3D1, ZWILCH, STX6, NEU1, GCH1, H1-10, DNAJB1, SNAP23, NEK2, NQO2, ASMTL, PREPL, NMRK1, PELI1, LZTFL1, UBE4A, MKNK1, SLC31A1, HK1, TMEM41B, RAD17, OSBPL11,
TMEM184B, ACTR10, RAB40B, RNF13, RAPGEF2, ATP6V1D, SEC24B, CHST2, STK4, HDAC3, BAG3, PLS1, PRKAR2B, RRAGC, TBPL1, HSPA13, ZNF277, ELMO2, DAAM1, CLDND1, STK38L, SNN, MMD, SNAPC1, PCYOX1,
GK3, ANKRD46, GABARAPL2, SWAP70, VCL, PLA2G4A, SLC25A44, ARL3, RCAN1, BLVRA, POR, DMXL1, MFN1, HLTF, GDE1, RUBCN, NXF1, CGRRF1, PAQR3, PMM1, KIFBP, POGLUT2, TSPAN13, MT2A, ATP1B1,
EXTL2, GPSM2, RECQL, SPAG9, ALAD, RAB11FIP1, MINPP1, STK38, RBBP5, CRYZL1, DHX16, ZSCAN16, RMC1, CALM1

Down in MCF7 cells (121):
- ACKR3 (atypical chemokine receptor 3)
- ADNP (activity dependent neuroprotector homeobox)
- ALG5 (ALG5 dolichyl-phosphate beta-glucosyltransferase)
- ARID1A (AT-rich interaction domain 1A)
- ATF5 (activating transcription factor 5)
- B3GALNT1 (beta-1,3-N-acetylgalactosaminyltransferase 1 (Globoside blood group))
- BAG3 (BAG cochaperone 3)
- BAMBI (BMP and activin membrane bound inhibitor)
- BANP (BTG3 associated nuclear protein)
- BCL3 (BCL3 transcription coactivator)
- BOLA1 (bolA family member 1)
- BRINP3 (BMP/retinoic acid inducible neural specific 3)
- BUB3 (BUB3 mitotic checkpoint protein)
- C6orf120 (chromosome 6 open reading frame 120)
- CBFA2T3 (CBFA2/RUNX1 partner transcriptional co-repressor 3)
- CCNA2 (cyclin A2)
- CCND1 (cyclin D1)
- CD58 (CD58 molecule)
- CHTOP (chromatin target of PRMT1)
- COIL (coilin)
- CREBBP (CREB binding lysine acetyltransferase)
- CTBP1 (C-terminal binding protein 1)
- CTCF (CCCTC-binding factor)
- CTPS1 (CTP synthase 1)
- DARS1 (aspartyl-tRNA synthetase 1)
- DDX17 (DEAD-box helicase 17)
- DICER1 (dicer 1, ribonuclease III)
- DKK1 (dickkopf Wnt signaling pathway inhibitor 1)
- DYRK1A (dual specificity tyrosine phosphorylation regulated kinase 1A)
- ECPAS (Ecm29 proteasome adaptor and scaffold)
- EIF5 (eukaryotic translation initiation factor 5)
- ENOSF1 (enolase superfamily member 1)
- ERBIN (erbb2 interacting protein)
- ESR1 (estrogen receptor 1)
- ESRP2 (epithelial splicing regulatory protein 2)
- FAM216A (family with sequence similarity 216 member A)
- FMC1-LUC7L2 (FMC1-LUC7L2 readthrough)
- FUBP1 (far upstream element binding protein 1)
- GABPB1 (GA binding protein transcription factor subunit beta 1)
- GATA3 (GATA binding protein 3)
- GMEB2 (glucocorticoid modulatory element binding protein 2)
- GNL3L (G protein nucleolar 3 like)
- GREB1 (growth regulating estrogen receptor binding 1)
- IGH (immunoglobulin heavy locus)
- IGHA1 (immunoglobulin heavy constant alpha 1)
- IGHA2 (immunoglobulin heavy constant alpha 2 (A2m marker))
- INHBB (inhibin subunit beta B)
- INTS6 (integrator complex subunit 6)
- IRS1 (insulin receptor substrate 1)
- IRX5 (iroquois homeobox 5)
- KAT5 (lysine acetyltransferase 5)
- KAT6B (lysine acetyltransferase 6B)
- KEAP1 (kelch like ECH associated protein 1)
- KMT5B (lysine methyltransferase 5B)
- LANCL2 (LanC like glutathione S-transferase 2)
- LRP8 (LDL receptor related protein 8)
- LUC7L2 (LUC7 like 2, pre-mRNA splicing factor)
- MEPCE (methylphosphate capping enzyme)
- MID1IP1 (MID1 interacting protein 1)
- MIR3658 (microRNA 3658)
- MREG (melanoregulin)
- MSL1 (MSL complex subunit 1)
- MTPAP (mitochondrial poly(A) polymerase)
- MYC (MYC proto-oncogene, bHLH transcription factor)
- NACC2 (NACC family member 2)
- NCOA2 (nuclear receptor coactivator 2)
- NFIB (nuclear factor I B)
- NFYC (nuclear transcription factor Y subunit gamma)
- NMD3 (NMD3 ribosome export adaptor)
- NR2F2 (nuclear receptor subfamily 2 group F member 2)
- NRIP1 (nuclear receptor interacting protein 1)
- NRP1 (neuropilin 1)
- NUP62 (nucleoporin 62)
- PAIP1 (poly(A) binding protein interacting protein 1)
- PATZ1 (POZ/BTB and AT hook containing zinc finger 1)
- PLK2 (polo like kinase 2)
- PNN (pinin, desmosome associated protein)
- POGK (pogo transposable element derived with KRAB domain)
- PP14571
- PRDM10 (PR/SET domain 10)
- RASGRP1 (RAS guanyl releasing protein 1)
- RBM12 (RNA binding motif protein 12)
- RBM39 (RNA binding motif protein 39)
- RCHY1 (ring finger and CHY zinc finger domain containing 1)
- RDX (radixin)
- RPL10 (ribosomal protein L10)
- RPRD2 (regulation of nuclear pre-mRNA domain containing 2)
- SCAF8 (SR-related CTD associated factor 8)
- SEMA4C (semaphorin 4C)
- SEPHS1 (selenophosphate synthetase 1)
- SETDB1 (SET domain bifurcated histone lysine methyltransferase 1)
- SLC19A1 (solute carrier family 19 member 1)
- SLC6A14 (solute carrier family 6 member 14)
- SMAD1 (SMAD family member 1)
- SNORA70 (small nucleolar RNA, H/ACA box 70)
- SON (SON DNA and RNA binding protein)
- SPDEF (SAM pointed domain containing ETS transcription factor)
- SREK1 (splicing regulatory glutamic acid and lysine rich protein 1)
- SRRM2 (serine/arginine repetitive matrix 2)
- SRSF7 (serine and arginine rich splicing factor 7)
- STC2 (stanniocalcin 2)
- TCERG1 (transcription elongation regulator 1)
- THBS1 (thrombospondin 1)
- TMEM268 (transmembrane protein 268)
- TMEM87A (transmembrane protein 87A)
- TMPO (thymopoietin)
- TPBG (trophoblast glycoprotein)
- TRIM16 (tripartite motif containing 16)
- UBE2J1 (ubiquitin conjugating enzyme E2 J1)
- UBQLN2 (ubiquilin 2)
- UBTF (upstream binding transcription factor)
- UCK2 (uridine-cytidine kinase 2)
- WDR74 (WD repeat domain 74)
- XBP1 (X-box binding protein 1)
- YAP1 (Yes1 associated transcriptional regulator)
- ZBED5 (zinc finger BED-type containing 5)
- ZBTB1 (zinc finger and BTB domain containing 1)
- ZC3H4 (zinc finger CCCH-type containing 4)
- ZFP36L2 (ZFP36 like 2 zinc finger CCCH-type)
- ZFP64 (ZFP64 zinc finger protein)
- ZHX2 (zinc fingers and homeoboxes 2)

Up in MCF7 cells (126):
- ABCG1 (ATP binding cassette subfamily G member 1)
- ACSL3 (acyl-CoA synthetase long chain family member 3)
- ADD3 (adducin 3)
- AHNAK2 (AHNAK nucleoprotein 2)
- ALAS1 (5'-aminolevulinate synthase 1)
- ALDOC (aldolase, fructose-bisphosphate C)
- ANP32A (acidic nuclear phosphoprotein 32 family member A)
- ARG2 (arginase 2)
- ARMCX2 (armadillo repeat containing X-linked 2)
- ARMCX3 (armadillo repeat containing X-linked 3)
- ASF1A (anti-silencing function 1A histone chaperone)
- ATP1B1 (ATPase Na+/K+ transporting subunit beta 1)
- ATP6V1C1 (ATPase H+ transporting V1 subunit C1)
- ATP6V1D (ATPase H+ transporting V1 subunit D)
- BBX (BBX high mobility group box domain containing)
- BCL6 (BCL6 transcription repressor)
- BMP7 (bone morphogenetic protein 7)
- BNIP3L (BCL2 interacting protein 3 like)
- BTN2A2 (butyrophilin subfamily 2 member A2)
- CCNG2 (cyclin G2)
- CDKN2D (cyclin dependent kinase inhibitor 2D)
- CHST12 (carbohydrate sulfotransferase 12)
- CORO1A (coronin 1A)
- CRY1 (cryptochrome circadian regulator 1)
- CSRP2 (cysteine and glycine rich protein 2)
- CYP46A1 (cytochrome P450 family 46 subfamily A member 1)
- DHRS2 (dehydrogenase/reductase 2)
- DMXL2 (Dmx like 2)
- DNAJC12 (DnaJ heat shock protein family (Hsp40) member C12)
- EFNB3 (ephrin B3)
- ELK3 (ETS transcription factor ELK3)
- ELOVL4 (ELOVL fatty acid elongase 4)
- ENO2 (enolase 2)
- F2RL1 (F2R like trypsin receptor 1)
- FBXO3 (F-box protein 3)
- FKBP1B (FKBP prolyl isomerase 1B)
- FSCN1 (fascin actin-bundling protein 1)
- FYN (FYN proto-oncogene, Src family tyrosine kinase)
- GABARAPL1 (GABA type A receptor associated protein like 1)
- GABARAPL3 (GABA type A receptor associated protein like 3 (pseudogene))
- GLRX (glutaredoxin)
- GMCL1 (germ cell-less 1, spermatogenesis associated)
- GNS (glucosamine (N-acetyl)-6-sulfatase)
- GPR137B (G protein-coupled receptor 137B)
- GRB10 (growth factor receptor bound protein 10)
- GRK5 (G protein-coupled receptor kinase 5)
- GTF2B (general transcription factor IIB)
- H1-0 (H1.0 linker histone)
- HERC1 (HECT and RLD domain containing E3 ubiquitin protein ligase family member 1)
- HMGCS1 (3-hydroxy-3-methylglutaryl-CoA synthase 1)
- HSPA13 (heat shock protein family A (Hsp70) member 13)
- HSPA4L (heat shock protein family A (Hsp70) member 4 like)
- IER5 (immediate early response 5)
- IFT20 (intraflagellar transport 20)
- KCNS3 (potassium voltage-gated channel modifier subfamily S member 3)
- KIAA0513 (KIAA0513)
- KIF3A (kinesin family member 3A)
- KIF5C (kinesin family member 5C)
- KLHL24 (kelch like family member 24)
- LIMA1 (LIM domain and actin binding 1)
- LYST (lysosomal trafficking regulator)
- MAP1LC3B (microtubule associated protein 1 light chain 3 beta)
- MAPT (microtubule associated protein tau)
- MCFD2 (multiple coagulation factor deficiency 2, ER cargo receptor complex subunit)
- MICB (MHC class I polypeptide-related sequence B)
- MLF1 (myeloid leukemia factor 1)
- MLLT11 (MLLT11 transcription factor 7 cofactor)
- MMD (monocyte to macrophage differentiation associated)
- MOSPD1 (motile sperm domain containing 1)
- MTSS1 (MTSS I-BAR domain containing 1)
- MYBL1 (MYB proto-oncogene like 1)
- NEU1 (neuraminidase 1)
- OSBPL8 (oxysterol binding protein like 8)
- PDE4A (phosphodiesterase 4A)
- PDE9A (phosphodiesterase 9A)
- PGM1 (phosphoglucomutase 1)
- PIKFYVE (phosphoinositide kinase, FYVE-type zinc finger containing)
- PLS1 (plastin 1)
- PPM1E (protein phosphatase, Mg2+/Mn2+ dependent 1E)
- PRPH (peripherin)
- PTCH1 (patched 1)
- RAB29 (RAB29, member RAS oncogene family)
- RAB40B (RAB40B, member RAS oncogene family)
- RAB8B (RAB8B, member RAS oncogene family)
- REEP1 (receptor accessory protein 1)
- RPS6KA5 (ribosomal protein S6 kinase A5)
- RTN2 (reticulon 2)
- S100A8 (S100 calcium binding protein A8)
- SAT1 (spermidine/spermine N1-acetyltransferase 1)
- SEC14L1 (SEC14 like lipid binding 1)
- SEC23A (SEC23 homolog A, COPII component)
- SERPINB9 (serpin family B member 9)
- SERPINI1 (serpin family I member 1)
- SFXN3 (sideroflexin 3)
- SH2B2 (SH2B adaptor protein 2)
- SH2B3 (SH2B adaptor protein 3)
- SH3GL3 (SH3 domain containing GRB2 like 3, endophilin A3)
- SLC19A2 (solute carrier family 19 member 2)
- SMIM8 (small integral membrane protein 8)
- SNAPC1 (small nuclear RNA activating complex polypeptide 1)
- SNN (stannin)
- SOAT1 (sterol O-acyltransferase 1)
- SPAG9 (sperm associated antigen 9)
- SSBP2 (single stranded DNA binding protein 2)
- ST3GAL5 (ST3 beta-galactoside alpha-2,3-sialyltransferase 5)
- STON1 (stonin 1)
- STX12 (syntaxin 12)
- STXBP1 (syntaxin binding protein 1)
- SUSD4 (sushi domain containing 4)
- SWAP70 (switching B cell complex subunit SWAP70)
- TBC1D31 (TBC1 domain family member 31)
- TBPL1 (TATA-box binding protein like 1)
- TMEM123 (transmembrane protein 123)
- TOB2 (transducer of ERBB2, 2)
- TRIM2 (tripartite motif containing 2)
- TTC33 (tetratricopeptide repeat domain 33)
- TUBA4A (tubulin alpha 4a)
- TUBB2A (tubulin beta 2A class IIa)
- TUFT1 (tuftelin 1)
- TXNIP (thioredoxin interacting protein)
- ULBP2 (UL16 binding protein 2)
- VCL (vinculin)
- WDR47 (WD repeat domain 47)
- WIPI1 (WD repeat domain, phosphoinositide interacting 1)
- ZNF204P (zinc finger protein 204, pseudogene)
- ZNF277 (zinc finger protein 277)

Down in PC3 cells (4):
- FZD8 (frizzled class receptor 8)
- PLEC (plectin)
- INHBB (inhibin subunit beta B)
- KAT6B (lysine acetyltransferase 6B)

Up in PC3 cells (7):
BTG3 LINC00273 RAB29 RPL14 RPS11 SLC30A1 SYT1

Down in SKMEL5 cells (16):
EIF5, KANK1, KIN, MEPCE, PNN, PPP4R3A, PUM2, SHTN1, SLC11A2, SRSF7, ST3GAL6, SUB1, TNS3, UBE2J1, YTHDF2, ZBTB1

Up in SKMEL5 cells (9):
PELI1 NXN ASF1A ARHGAP29 CHST2 ATP1B1 EFNB2 STC1 STS

Down in ssMCF7 cells (2):
- KAT6B (lysine acetyltransferase 6B)
- NBN (nibrin)

Up in ssMCF7 cells (11):
REEP1, MTSS1, TTC33, RAB29, RRAGD, KIF5C, FSCN1, MLLT11, ENO2, PPM1E, SFXN3
